GSE218060 1 V 4 DECITABINE HUMAN
Homo sapiens, Enrichr library RummaGEO DrugPerturbations 2025

Study: GSE218060
Set type: genes differentially expressed after treatment with a drug or compound
Resource: https://rummageo.com/

Up-regulated or higher (742):
ABCB4, ABCD2, ABCG2, ABHD17C, ACAD10, ACOT9, ACSL5, ACTBL2, ADD3, ADGRG5, ADGRG7, AGPAT4, AHNAK, AKR1C1, AKR1C2, AKTIP, ALAS2, ALOX5AP, AMFR, AMIGO2, AMMECR1, AMOT, AMPD3, ANGPTL2, ANK1,
ANKRD12, ANKRD44, ANTXR2, ANXA1, ANXA2, ANXA6, APLN, APOBEC3C, APOBEC3G, APOL4, APOL6, APP, ARFIP1, ARHGAP18, ARHGAP42, ARHGEF12, ARHGEF3, ARK2C, ARL6IP5, ARPC1B, ARPC2, ASAH1, ATL1, ATM, ATP10D,
ATP1B1, ATP2B4, ATP6V0B, ATP6V0E1, AUTS2, B2M, BANK1, BASP1, BAZ2B, BCL2L1, BHLHE40, BHLHE41, BICC1, BICRAL, BIRC3, BIVM, BLVRB, BMP2, BMP2K, BNC2, BOLA2-SMG1P6, BTN3A1, C10orf105, C2CD4B, C3AR1,
CA5B, CABP7, CACNA1A, CACNG5, CALHM1, CALM1, CAMK2B, CAMSAP2, CAP1, CAPN2, CAPZA2, CARD16, CARD8, CASP1, CASP10, CASP4, CCDC141, CCDC69, CCDC7, CCDC71L, CCL1, CCL13, CCL25, CCM2, CCPG1,
CCR1, CCR2, CCR5, CCR7, CCSER2, CD226, CD36, CD44, CD46, CD52, CD58, CD63, CD74, CD82, CD93, CD96, CDC42, CDC42EP3, CDC42SE1, CDH9, CDPF1, CEP15, CFAP251, CFH, CFLAR,
CHRNA5, CHRNA6, CHST15, CHSY1, CHURC1-FNTB, CIB1, CISH, CKAP4, CLCN2, CLCN3, CLCN4, CLEC1B, CLEC4A, CLIC4, CLOCK, CMBL, CMKLR1, CMTM6, CNN2, COG5, COMMD7, CORIN, COTL1, CPEB2, CPEB4,
CPPED1, CPXM1, CRBN, CRIPTO3, CROT, CRYBG1, CRYBG2, CSF1, CSMD1, CTBP2, CTHRC1, CTNND1, CTSB, CTSS, CTSW, CUEDC1, CUL1, CUX2, CXCR3, CXXC5, CYLD, CYSLTR1, DAAM1, DCAF5, DCPS,
DCUN1D1, DDO, DENND10, DENND1B, DENND2D, DENND4A, DENND6B, DHRS3, DHRS7, DHX34, DNASE1L3, DOCK10, DOCK5, DOK6, DPP6, DPPA4, DPY19L1, DRAM1, DRICH1, DST, DSTN, DTHD1, DUSP4, DUSP6, DUSP9,
ECPAS, EEA1, EFHC2, EIF1, EIF2B2, EIF4E3, EIF5, ELL2, EMB, EML4, EMP2, EMX2, ENPEP, EPHA4, ERBB4, ERC2, ESYT2, EXOC1, F2RL2, FAM107B, FAM169A, FAM171A1, FAM241A, FAM81A, FASN,
FCER1G, FCGR2A, FCRL4, FDFT1, FGF9, FGL2, FHDC1, FLII, FLRT2, FLT1, FMN1, FOSL2, FOXC1, FRMD4B, FRMPD2, FRY, FUCA2, FURIN, FUT8, FYCO1, FZD6, GAB3, GABARAPL1, GALNT1, GALNT2,
GALNT3, GATA2, GBP1, GBP2, GBP4, GBP5, GCLM, GDF6, GGACT, GIMAP1, GIMAP4, GIMAP5, GIMAP6, GIMAP7, GLRX, GLYATL2, GNLY, GOLGA8B, GOLGA8J, GOLGA8M, GOLGA8N, GOLGA8O, GOLGA8Q, GOLIM4, GP5,
GPC4, GPCPD1, GPD1L, GPR171, GPR183, GPR65, GPR83, GPR85, GRB10, GSDME, GTF3A, H2AJ, H2AX, H3-5, HBA1, HBB, HBG1, HBG2, HBP1, HCST, HDGFL3, HEMK1, HLA-A, HLA-B, HLA-C,
HLA-E, HMGCS1, HOPX, HORMAD2, HOXC4, HRH2, HTRA2, ID2, IER5, IFITM2, IFT20, IGFBP4, IGLL1, IL10RA, IL16, IL1RAP, IL32, INPP1, INPP4B, IQGAP1, ISCA2, ISYNA1, ITGA1, ITGAM, ITGB1,
JCHAIN, KAZN, KCNK17, KCNK9, KCNQ5, KCTD9, KDM4B, KIF4B, KLF2, KLF3, KLF6, KLHDC2, KLLN, KLRB1, KLRC1, KLRD1, KLRG1, KLRK1, KMO, KRT73, KRT86, LAMA4, LATS2, LFNG, LGALS1,
LIF, LIMA1, LIMCH1, LITAF, LMNA, LMO2, LONP1, LOXHD1, LPAR6, LRP12, LRRC8C, LSR, LUZP2, LYPD4, MAB21L3, MAF, MAGI1, MAMDC4, MAP3K1, MAPK8, MAPKBP1, MARCHF3, MARCKS, MB, MCAM,
MCTP2, MDFIC, MED8, MEIS2, MERTK, MGAT4A, MGST2, MICAL2, MINDY1, MMAB, MMRN1, MPP7, MREG, MRPS34, MSI2, MSMO1, MSRB3, MT1M, MTURN, MXRA7, MYCBP2, MYO18B, MYO1F, NABP1, NAP1L2,
NBPF14, NCAM1, NCAPG, NDFIP1, NDFIP2, NDUFA2, NECTIN1, NECTIN3, NECTIN4, NEXN, NFATC2, NFILZ, NFKB1, NKG7, NLRP1, NMNAT3, NOSIP, NPAS3, NPIPB13, NPIPB4, NR0B1, NR2F2, NRIP3, NRN1, NSG1,
NT5DC3, OAF, OGFRL1, OPTN, OR1A1, OR4N2, ORAI1, ORAI3, OSBPL10, OSBPL3, OSTM1, OTULINL, OXNAD1, PABPC4L, PAG1, PARP8, PARP9, PCDH15, PCYT1A, PDE1C, PDE3B, PDE4A, PDE4B, PDGFA, PDGFRA,
PHACTR2, PHLDA1, PHLDA3, PHTF1, PICALM, PIGU, PIK3IP1, PIK3R1, PKHD1, PKP1, PLAC8, PLEK, PLEKHG3, PLP2, PLTP, PLXNA2, POLL, PON1, PON2, PPP2R3C, PPP3CA, PPP6R2, PRCD, PRCP, PRDM8,
PREX1, PRG2, PRICKLE3, PRKAR2A, PRKAR2B, PRKX, PRMT2, PRMT7, PRR5L, PRRG3, PRSS57, PSMB9, PSME3, PSTPIP2, PTCD1, PTGDR, PTGER2, PTPN14, PTPN20, PTPN4, PTPRC, PTPRF, PTPRG, PTPRJ, RAB11FIP1,
RAB14, RAB27A, RAB29, RAB30, RAB3D, RALGAPA2, RAP1A, RAP1B, RASGRP1, RASSF4, RASSF8, RBL2, RBM47, RBMS1, RCAN3, RCBTB2, REDIC1, REEP3, REEP5, REV3L, RGS18, RGS9BP, RHOBTB3, RIPOR2, RNASE6,
RND3, RNF11, RNF125, RNF145, RNF24, RORA, RPS27L, RRAS2, RRBP1, RSAD2, RUNX3, RXRA, S100A11, S100A2, S100A4, S100A6, S100B, S100P, S100Z, S1PR1, S1PR2, SAMD9L, SAMHD1, SAMSN1, SANBR,
SASH1, SC5D, SCAF1, SCLY, SCN9A, SDC3, SEC14L2, SELL, SELPLG, SEMA3A, SEMA4D, SEPTIN11, SERPINB1, SERPINE2, SERTAD2, SESN1, SH3BP2, SH3BP5, SHOX, SHOX2, SIM1, SIPA1L1, SIRPA, SKAP2, SLAMF1,
SLC2A1, SLC2A13, SLC2A3, SLC2A4RG, SLC39A10, SLC4A4, SLC4A8, SLC5A3, SLC7A6, SLC7A8, SLCO1B1, SLCO3A1, SLIT3, SLITRK2, SMAD5, SMAP1, SMARCA2, SMIM14, SMIM24, SNAI2, SNAI3, SNCA, SNX10, SNX14, SNX21,
SOCS2, SORL1, SOX6, SP100, SP140, SP4, SPINK2, SPIRE1, SPOCK2, SPON1, SPOPL, SPPL2A, SRGN, SRI, ST3GAL1, ST6GALNAC3, ST8SIA1, STARD13, STARD3NL, STAT4, STING1, STK17B, STK38, STRA8, STYK1,
SULF2, SULT1A1, SULT1A3, SUPT20HL2, SUPT3H, TAB2, TAGLN2, TBC1D7, TBCD, TBK1, TENT5A, TENT5C, TES, TEX30, TFEC, TFF3, TGFBR1, TGM5, THBS1, TIMP1, TIMP3, TJP1, TKTL1, TLDC2, TLE1,
TLX3, TM9SF2, TMBIM4, TMC6, TMED5, TMEM120B, TMEM176A, TMEM181, TMEM217, TMEM64, TMEM65, TMSB10, TMT1A, TMX4, TNFRSF1B, TNFSF10, TNFSF4, TNFSF8, TNFSF9, TP53I3, TPD52, TPK1, TPM3, TPM4, TPO,
TPST1, TPST2, TRABD2A, TRAF1, TRAF3IP2, TRAF5, TRAK1, TRIB2, TRIM69, TRIM72, TSC22D3, TSPAN13, TSPAN2, TSPAN32, TSPO, TTC39B, TTC39C, TTC9, TTL, TTR, TUBA4A, TUBB2A, TUBB2B, TXK, TXNDC15,
TXNIP, UBASH3B, UBE2D4, UBE2F, UBE2Q2, UBXN11, UGP2, USP15, USP46, UTRN, UXS1, VCAM1, VCF1, VCL, VLDLR, VMP1, VSIR, VWA5A, WDR26, WDR41, WDR64, WDR74, WHRN, WNT2B, WT1,
XAF1, XIRP2, XPO7, XPR1, XYLT1, YAF2, YBX3, ZBTB16, ZBTB38, ZEB2, ZMAT3, ZNF214, ZNF226, ZNF395, ZNF541, ZNF740, ZNHIT1

Down-regulated or lower (1020):
SLC17A9, PRKAA2, GPC3, FTH1, HDAC4, SMC5, EIF2A, TOP1MT, RCCD1, ABHD2, SUZ12, PAQR4, ZDBF2, TCF7, ZNHIT6, SLC19A1, NUSAP1, L3MBTL3, RPS2, ICOS, NDUFA5, TCEAL8, CEP63, PUS7L, MEST,
ATP6V0A4, PLAGL1, NUDT11, PPP2R3B, NAP1L1, KLHL23, TMTC2, TCHH, LRPPRC, TSPAN5, NOLC1, RBM15B, NARS1, DBF4, DNTTIP2, LNX1, TRO, TBL1X, RAD51C, ZNF711, SLC35A3, ACRV1, TCERG1, CTTNBP2NL, LRRC1,
MRPS9, HAUS6, PSIP1, PRPF19, ESF1, STAM, FRZB, PPP1R1C, RNF182, PLCL1, CA8, SLC38A1, MMP1, WAC, IST1, GPANK1, MAP3K20, SLFN5, PFKFB2, TCFL5, CYP2U1, SMARCC1, KIAA2012, COL9A3, CD247,
CBR1, SPNS1, HNRNPD, CD8B, MRPL51, NAA30, RPL37, MAGED1, ANTXR1, PPME1, STK25, MTERF1, NDUFA10, BMF, STRBP, CEP55, CCDC66, CCND3, KLC3, SH3PXD2A, KBTBD11, EEF2, CDKN2A, CFDP1, FIP1L1,
IWS1, GNL1, RHBDD1, ARL6IP1, BCLAF1, BCL6, UTP3, ZFYVE28, SOCS4, RBM12, NUDT10, KDM5A, ID3, PTMA, SEPTIN6, MTA3, TKT, ZNF107, TLE4, HPS4, TSLP, CCDC186, JMY, SMC4, THUMPD1,
RAB33B, CD40LG, NCAPG, C8orf82, EIPR1, IRX5, PTPN3, PRKD3, ANP32B, ISG20L2, DYNLL2, KLHL20, VPS72, ZC3H8, RPL28, KIAA1143, CAVIN1, MCM4, SART3, LBR, FABP5, HLTF, PPP2R5C, THOC2, ARL4D,
BCL11A, PIGX, FAT1, BAG5, CKAP2L, ARHGAP32, TCEAL5, STAT5A, MDM4, PCLAF, ABL2, NEK2, GRK3, NACA, MRPL13, ZNF101, MTR, GKAP1, MCUR1, MTRFR, ZNF775, DAAM2, HDAC2, ATP6V0C, FANCD2,
ANO10, CD8A, FYCO1, DNAAF9, GTF2H5, TMED8, TMSB15B, CD1B, EXOSC9, PA2G4, MBD4, PDHA1, PLB1, EIF4B, ANAPC1, SOX4, TPI1, ABCF1, TMEM232, MARCKSL1, UGT3A2, ZNF395, RAB40C, KIF20B, DAZAP1,
LDLRAD4, CMTM8, ARF3, MIS18BP1, RAB3IP, CXADR, RBM27, APBB1IP, PRPF38B, RRM2, PCBP2, NKX3-1, NDC80, FBXL16, RESF1, CSTF2T, CAPSL, PABPC1, RANBP1, GXYLT2, SLC35E2B, HOXB4, DCN, CD1E, MNS1,
CLPTM1L, HNRNPA1, SRPK2, YTHDF2, TUSC3, STXBP5, FRMD6, ZC3H11A, DDX24, INSIG1, ACSL3, GPC6, CIRBP, PIGL, NDUFAB1, HMGB1, TRIM44, SMC3, TRAP1, SMARCC2, SNRPE, CBFA2T3, SIMC1, NDUFAF3, PLEKHG1,
TRIM24, NCOR2, SNRNP200, SLC29A1, MID1IP1, PAICS, EIF4EBP2, PCGF5, XRCC6, GRWD1, CDK2AP1, EXO1, ZBTB44, YTHDC1, CDT1, ANP32E, ZEB1, SSRP1, FXR1, ANO6, ITFG2, EIF3L, LDHB, TSGA10, GLRX5,
GNB4, NUP62, LAPTM4B, RBM17, CEP128, MGA, LCK, CSNK2B, ANKRD36B, MX1, ENO2, FAM149A, TMEM26, TUBA1B, DDX46, RPUSD2, CDC25A, ZKSCAN1, PHF14, SLC25A21, SLC38A2, TSLIG3B, NDUFAF4, RAB21, PDS5A,
WWTR1, ZNF281, RPL22, PTP4A3, LEF1, TCEAL4, RPLP2, IFI27L2, ANP32A, HJURP, BEX2, NCAPG2, SLAIN1, NOTCH3, NUP133, CDCA7, CCNI2, NUP58, KMT2A, RPS4X, NINL, PPP2R1B, LRP6, LZTFL1, ZNF354C,
MPP3, MRC2, CCT6A, PKMYT1, PRKDC, BRD3, JUN, MYCL, LRCH1, ABCC5, RAD21, CYFIP2, NDN, CCDC6, NUP50, FGD5, FOXO3B, LRRC28, CDC5L, DLGAP5, SAYSD1, PCMTD2, NUP107, ANXA5, PGM2L1,
TIMELESS, SMARCA1, SRRM1, ROBO1, RASEF, TMEM106B, DTL, EEF1D, PLEKHA1, TFAM, NPPC, RPS4Y1, TOP2A, WIPI2, NOL9, QSER1, KIF20A, SPA17, CYP51A1, ESCO2, DUSP2, NONO, GUCY1A2, CD81, RTKN2,
ZWINT, SAE1, MZB1, MAPRE2, NADK2, FKBP4, SKA3, DHFR, FOXN3, RPAP3, GPR180, EIF3F, KIAA1217, SUPT16H, HMBOX1, PTER, ABRAXAS1, MAD2L2, ZFP91, TLE3, LIAT1, NME4, DKC1, RPL26, RABEP1,
TMEM184A, OR3A1, NSA2, PCDH10, SMIM29, POLR2E, RNF212, IRAG2, CPSF6, MBNL2, ELOVL4, NDST3, MAP3K21, USP44, TOPORS, MAT1A, SETD6, GTF2F2, REPS1, CDKN2B, WBP11, NOAZFP, CEP41, MX2, PKN2,
CCDC152, ENKD1, URI1, CTCF, PALLD, CLCA1, IMPDH2, SYF2, ZNF148, RTL8C, RBBP4, TMPO, EPB41L2, TSR1, OR10R2, DNPH1, PAX8, C17orf67, CFAP92, RCOR1, DYRK3, GJB6, BCL7A, ERICH1, PAWR,
TAF1D, KIF11, WRN, PTCRA, U2SURP, PDPR, RPL12, UCHL1, ZNF652, CLDN19, NPY, SYNCRIP, EFNA1, WDHD1, RAG1, VWDE, LETM1, DACH1, MCM6, PALM2AKAP2, TTC14, RGS10, ERAP2, ZNG1B, APPL1,
CUX1, FNBP1, SKAP1, TARP, CPVL, RIPK4, CSTF2, ZNF286A, IMMP2L, TOPBP1, CEP70, SFTPA2, CNOT7, FAM111B, TAX1BP3, KAT6A, GTSE1, DIAPH3, RPL4, ZNF736, CCP110, CYSTM1, KIAA1549L, PTP4A2, CD28,
R3HDM2, RPL7, ERP29, PPIF, SATB1, PARD3, CHEK1, SENP1, ZNF704, NFATC1, RPS28, TTK, PCDH9, TENM1, NOL11, RASSF2, AKAP12, FRMD4A, TUSC1, IDH2, PHLPP1, EPHX2, NSUN5, DGKE, CCNI,
MED16, PRPF40A, LRATD2, PHAX, BARD1, CDCA8, DDX54, EIF4A3, SH2D1A, LRBA, CABCOCO1, HNRNPK, CCR9, NASP, HNRNPR, AKR1B1, VEGFB, BEX5, CDCA7L, CHRNA3, CFAP97, NIPSNAP3B, GCA, FLT3, SNRNP48,
BRD2, HNRNPM, PNMA8A, RUVBL1, ZFYVE9, AGPAT5, BCCIP, PRC1, TCEAL9, PDE9A, SMAD1, ARHGAP11A, CBX3, APBB2, TFAP2C, CASC3, SEPSECS, ADNP2, ZMAT2, MYO1B, CKAP5, B3GALNT2, SRSF7, DDX23, FSTL1,
SKA2, MICU3, SUDS3, PDS5B, UBE2V2, HDAC7, HNRNPDL, JADE1, CCDC15, CFAP68, DSG2, TIMP2, ZBTB18, CLSPN, TMEM200B, LRRC58, MAPK7, RUMY4, NDUFS6, STK11IP, NRDC, SPDL1, H2AC11, NAA50, PPP2R5E,
ZNRF1, GOPC, DUT, SSB, KCNN4, MSL2, TTF2, SINHCAF, ASF1B, RPL23, GAPDH, BMS1, DNLZ, CREBZF, PBRM1, ST13, GIGYF2, MDH2, HDHD5, OGN, LTA4H, F13A1, FA2H, TUBB, KHDRBS1,
MTDH, EPRS1, UBA52, KCNA3, ICE1, SIX6, EIF2S3, GMPS, ZNF830, GLE1, CHTOP, ZNF91, LIN9, AXIN2, DCAF7, PEX5, VAT1, MYO3A, MYADM, PPM1L, MSANTD3-TMEFF1, WASF1, SNRPD3, MKI67, HERC5,
AGO1, SBNO1, NCAPD3, HNRNPH3, SH3TC1, NAT14, ITGB3BP, BCAT1, MEPCE, MSL3B, TBC1D5, TPGS2, ZNF117, CACNA1C, ARHGEF40, C1orf54, FBXO25, SYK, KIF3A, PRP4K, ASPM, H2BC5, RTRAF, SPEF2, ID1,
UBE2R2, NEO1, FYN, LRRC47, CHMP7, UCHL5, SH3GL3, CR2, ARMCX3, C3orf52, PRPF6, RPL6, PELP1, IPO5, SIN3A, OSBPL11, WNK2, CDK5RAP2, NEDD1, POU2F1, PSMA8, CCNK, FUS, SEPTIN8, MOCS1,
SOX12, GGH, THEMIS, FYB1, PTPN1, H4C15, GATC, CHCHD7, RAB2A, RNF187, CTNNAL1, RTL6, ABCC4, DEK, GPR37, UBE2E2, HNRNPA0, USP1, DDX18, SPART, UBN1, ATXN7L3B, EFEMP1, PITPNM2, CCAR1,
HYI, CCDC112, FUBP1, IFT74, SMIM41, GSTP1, UTP11, ASXL3, RTN3, RMND5A, KRR1, ADORA2A, KNL1, ASRGL1, USP18, DHX9, PAPSS1, PRXL2A, KIF23, PTMS, PAFAH2, LYST, CHAF1A, ZNF257, TMEM135,
CBX6, RSU1, SON, ARL4C, ADAMTS17, NPM1, SLC7A3, RGS2, JPH1, NOVA1, MYEF2, RCN1, SET, MTHFD1, TOX, ZBED4, FZD2, CSKMT, SMARCA4, IKZF2, HSP90AA1, PABPC4, CBX4, SCAMP2, REST,
CHD1, NECAB1, HNRNPH1, SIRPG, ATXN10, AGO2, CSTF3, SLC15A4, UIMC1, CCNG2, SLC6A15, BEND4, SCN3A, R3HDM1, ABCG1, SMC1A, KNOP1, UAP1, NBEA, IRS1, SLC12A7, ARPP21, EID2, PRRC1, HSDL1,
PSRC1, CENPW, FANCI, WNT5A, MRE11, H3-3B, MUSK, NUCB2, ESD, CANX, GTF3C4, NCAPD2, CIMIP2A, PTPRK, SLC25A6, EIF3A, FGFR1, VRK1, BCL11B, RRM1, AIF1L, TRA2B, DAB2, ARID1A, TMEM98,
SF3B2, NFYA, ATP8A2, C9orf40, HADHA, CYB5R3, UBE2S, GPAT4, G2E3, RPS23, USP14, SRSF10, EGR1, RASSF6, RAD51AP1, SLC41A1, NCBP3, PHF3, GCSAM, TRIM9, GJB2, PALS2, PRKCI, TUBB4B, HMGA1,
RAB7B, CXCL3, RPS26, CBX1, HNRNPU, ATAD2, RTL10, GRPEL1, CSNK1G3, LRIG3, NUDT17, HMGB2, TTC3, NETO2, TOP1, TPX2, KIF2C, KIF14, UBE2G2, NEFL, NCAPH, GFPT1, HACD4, SLC35F2, HRK,
ETV5, SF3A1, CYP1B1, HSP90AB1, ABI2, GNPDA1, SLC16A10, BLOC1S6, IPO7, STAU1, FKBP5, LRRN1, PTBP1, RBPJ, ILF3, SGO1, MAPK1IP1L, KHSRP, ZNF354A, ATP11C, ZNF770, UBE2J1, NETO1, DNTT, BNIP3,
BUB1, LYAR, NAT10, IL7R, GFI1, TOP2B, CBX5, STAG2, ALDH1A2, PPP1R15A, ZNF658, ELAPOR2, POU3F2, PELI2, TREH, MPHOSPH10, ZNF280D, H2BC4, MRPS5, PCM1, SALL2, DNAJB6, STXBP1, RNASE1, SERP1,
SLIT3, C14orf39, DDX56, ZBTB2, MCM7, TMIGD2, PIAS1, USP22, CHFR, PTPN11, RPL23A, MBOAT7, RAG2, LRRCC1, ACO2, CWF19L2, ZNF428, PEX5L, TMEM97, NAP1L4, RHOU, RRAGD, DNAJC5, THRAP3, SLC36A4,
FOCAD, ABCD3, GTPBP4, TBC1D1, TMEM132C, PRDM16, PSAT1, MSH6, ACSF3, PPM1G, CCDC134, NUCKS1, MTAP, DAND5, UBAP2, MEX3A, RHOQ, TFDP2, E2F3, PAXIP1, AJAP1, RBM8A, SVIP, HSPD1, SEC63,
CEP78, VDAC1, PSMD2, CCNA2, ING3, IGF1R, LMAN1, XRCC5, THUMPD3, ATG101, HOXB3, MND1, ERGIC1, HNRNPUL1, RBM28, ZRANB1, HMGN2, FOS, CD59, CHRD, BEX3, DUSP16, METRN, EIF3CL, ZNF48,
SYT1, STMN1, HMGN5, GINS3, HELLS, ZNF521, RBMX, SCD, CTDSPL, ABCA1, RORC, SAMD1, CENPA, ZHX1, TCF12, RBMX2, HP1BP3, CYCS, SFPQ, USP51
